CPC001 VCAP 6H-w-9 hydrochloride-10.0
Homo sapiens, Enrichr library LINCS L1000 Chem Pert

Set type: genes differentially expressed after treatment with a drug or compound
Resource: https://clue.io/

Up-regulated or higher (16):
- ABL1 (ABL proto-oncogene 1, non-receptor tyrosine kinase)
- ARHGAP28 (Rho GTPase activating protein 28)
- BATF (basic leucine zipper ATF-like transcription factor)
- CA12 (carbonic anhydrase 12)
- CASQ2 (calsequestrin 2)
- CFAP45 (cilia and flagella associated protein 45)
- CHRDL1 (chordin like 1)
- CIZ1 (CDKN1A interacting zinc finger protein 1)
- CLCNKB (chloride voltage-gated channel Kb)
- CLTA (clathrin light chain A)
- DSG2 (desmoglein 2)
- GNB5 (G protein subunit beta 5)
- HCG4B (HLA complex group 4B)
- NAXD (NAD(P)HX dehydratase)
- NOTCH1 (notch receptor 1)
- ZNF783 (zinc finger protein 783)

Down-regulated or lower (5):
GAL ADARB1 CASP1 ALDH6A1 CAPRIN1
